Experiment: NFE2L2 KD HUMAN GSE38332 CREEDSID GENE 2212 UP
Species: Homo sapiens
Database: ChEA3 benchmark signatures
Content: genes that go up after a single transcription factor is knocked out, knocked down or overexpressed (GEO study)

Genes (403):
EHF, LYSMD3, ZNF30, EVA1C, FBN1, RAB15, SLAIN1, MFSD6, ARRDC3, TMEM65, ADGRG1, NPTX1, FAM8A1, MGAM, KRT13, RETREG1, BCHE, TST, NOVA1, FGD4, RSRP1, DAP, MT1HL1, MORC4, VMA22,
FGB, CAVIN3, MT2A, BCO1, INSIG2, FSTL1, ZBED3, FKBP7, BDKRB2, BAAT, SUSD4, GASK1B, CCDC92, RGS2, FBXO8, NFKBIZ, PLD5, CXADR, LYSMD2, PAPSS2, PLA2G4A, IGFBP3, COL5A1, SOCS2-AS1, XK,
PPP2R5E, FGL1, RAB8B, COL11A1, MRPL36, PTGS2, DKK3, ZNF32, RNASE4, LTBP1, KRT222, KMT2E, CCDC80, TIMP1, FYCO1, LRP11, MT1F, SPRY2, DPYSL3, SPINK13, AGR2, ARMCX6, KRCC1, PELI1, NMD3,
SGCE, TNFSF15, PRODH, CST1, ANG, TC2N, IFI16, DTX3L, ST8SIA1, MUC13, PANK1, CD14, SCN1B, UGT2A3, HS2ST1, S100A4, FGG, MAGED4B, PTTG1IP, DHRS3, SELENON, SLC35B1, TOX2, ZNF420, TRPA1,
MYD88, TENT5A, SYNGR2, GPCPD1, MANSC1, CCN5, GOLGB1, UNC5CL, PCYOX1, CDH17, PCSK1N, ATOSA, RNF149, ASS1, MT1X, CORO2B, SEPHS1, NOL12, CHMP3, PCSK5, NR4A2, HRH1, LXN, C5, ST6GALNAC3,
ADD3, LPGAT1, GBP3, LRRK2, CCN4, AP2M1, ZNF268, OAS1, RASGEF1A, NCKAP5, LBH, DKK1, PROS1, COL21A1, MAP4K3, SERPINB4, CNTNAP3, HSD17B11, ARFGAP3, CFI, RTN2, NUPR1, HLA-DMA, IFITM3, ALDH6A1,
SNAP25, SLC1A1, DCAF12, TPD52L1, PBLD, BEAN1, CAST, CTHRC1, CYB5B, EPHA4, CLK1, SOX17, TSPAN8, CAMK2N1, DOK4, ARSL, HLA-E, GAL3ST1, CFH, TMEM45A, NHS, ZNF658, XPR1, MTARC2, VCAN,
ZNF260, ITLN1, PDGFRL, LIPG, SUSD5, IL15, PODXL, ZNF618, SLC14A1, QPCT, PALMD, AGR3, MMUT, KMT5B, VTN, ELF3, ABAT, KCNJ6, GABARAP, GLIPR1, UNC13B, CHGB, MYO6, TP53INP2, TBC1D8B,
PDE8B, TNFAIP6, FAM171A1, IDNK, TRPC1, NID1, EXT2, PLPPR4, SAP30L-AS1, TGFBR2, SYBU, TRIM41, TLE5, CYSTM1, C1QTNF6, LRBA, DAG1, SURF4, TCF4, KIF13B, PLAAT3, KLF5, ARSD, DDIT4L, RNF125,
INPP1, CPS1, CHD3, DEPDC7, TRIM73, MAMDC2, DYNLT3, PITX2, SLITRK6, THSD7A, COL3A1, CCNG1, EXT1, ELK3, MFAP3, HLA-DMB, CRISPLD1, PLSCR4, SELENOP, MAGED1, SGCD, CDK8, FOS, MMP1, SCG2,
SMKR1, DACT2, AGTR1, PDE3A, INSL4, CRYM, SLC16A4, HTRA1, DNER, GALNT7, MLEC, SERP1, SPINK6, PRRG1, TNFRSF11A, NPDC1, IGFBP7, CCDC68, AMDHD1, PON3, HOXA13, IRS1, TTC14, ACSM3, TMEM100,
EML1, MYO5C, GDA, HBP1, ZNF780A, LGR6, SERPINA3, GOLPH3L, THBD, SYTL5, TMEM106B, RAP1GAP2, TBL1XR1, PDE1A, CCNY, PDK4, TNFSF10, GLYR1, MOB4, DPP4, AIG1, UGT2B28, PRR15, VGLL3, MMP28,
FAM107B, RARRES1, ARHGAP18, PEG10, CPE, ZNRF3, SPHAR, ULBP2, TMCO1, SERPINI1, PLAAT4, STRADB, NR1H4, HLA-C, CRIP2, GPR37, H2AC6, C2CD4A, DIRAS3, SLC17A3, MRAP2, NNMT, PPIC, LIMCH1, DMXL1,
ZNF189, GKN2, TPPP3, IFITM2, SLC12A2, SRPX, CDC42EP3, RASA4, NT5E, ZDHHC8BP, ITGA6, CFHR1, MOV10, PTPRK, SCD5, SYT1, ZNF251, CYP3A5, TMEM47, LUM, STARD4, TM7SF2, FLRT3, AIDA, CPNE4,
REG4, TTLL6, FHL1, ANXA13, FKBP9, CLDN2, WIPI1, PLAT, OLFML2A, SPOCK1, APLP2, LGMN, KCTD14, HPGD, SULF2, C4BPA, FAM117A, TOX3, SERPINH1, PXDN, MIR31HG, TRPC6, FXYD5, MT1H, FA2H,
SULT1E1, IGDCC4, CYBRD1, CCNG2, CACNB3, CCN3, RNF135, ATAD1, IRX3, FAM13B, GALNT4, CTSH, DNAJB6, TGFB1I1, CNTN1, TMEM87B, FRMD3, DUSP6, SERINC5, TCN1, SIDT1, SERPINE2, SPARC, MALL, ABCA12,
IL33, CD59, ST6GAL2
